# CPC009 MCF7 24H-BRD-K82732294-10.0

Organism: Homo sapiens
Source: Enrichr library LINCS L1000 Chem Pert
Set type: genes differentially expressed after treatment with a drug or compound
Resource: https://clue.io/

Up-regulated or higher (147):
AASS ABCA1 ABCA5 ABCA6 ABHD2 ACAA2 ACTG1 ADCY2 ADH5 ADRA1A AGO2 AHNAK ALDOB AMACR AMT AMZ2 ANKRD12 ANP32A ANXA2P1 ANXA2P2 APEH ARF4 ARHGAP25 ARIH2 ARPC2
ASRGL1 ATG9A ATP2B2 ATP6V1E1 AURKA B3GALT1 B3GALT2 BBS4 BET1 BHLHE40 BNC2 BTN3A3 C10orf95 C11ORF48 CANX CAPZA2 CASKIN2 CAV2 CBLL1 CBX1 CBX7 CCKAR CCL19 CCL25 CCR3
CD52 CD81 CDC40 CDH15 CDH3 CDHR1 CDK13 CDKN2A CELF3 CEP68 CFH CGGBP1 CGREF1 CLN3 CLU CNR1 COBL COL1A1 CRAT CRBN CREB1 CREB3L1 CROCC CSF3R CYP2R1
DDX56 DENR DERA DICER1 DLGAP2 DNAI2 DNASE1L1 DTL EDEM3 ELL ENSA EP300 EPHA3 ERAP1 ERGIC3 ERLIN1 ESR1 EYA1 F13B FBLN1 FBXL12 FOXJ2 GCAT GRID2 GRN
HDGFL3 HEBP1 HEMK1 HIGD1A HLA-DOA HLF HLTF HNRNPH2 HOXA11 HSPA13 HSPH1 ILK KCNK7 LILRB3 LMO4 LOC440434 LOXL1 LYRM1 MAIP1 MIA2 MPC2 NUP62 OLFML2B PKLR PKP3
PMM2 PROS1 PTK2B PYY RBMX RNF34 RTCB SH3BP5 SLC27A3 SMC1A SOX11 SPACA9 STXBP2 SYNGR3 TLCD3A TMEM258 TP53 VWA7 XYLB ZNF287 ZWILCH ZWINT

Down-regulated or lower (85):
- TM9SF1 (transmembrane 9 superfamily member 1)
- GAS7 (growth arrest specific 7)
- GPR161 (G protein-coupled receptor 161)
- CACYBP (calcyclin binding protein)
- NRP1 (neuropilin 1)
- BTF3P11 (basic transcription factor 3 pseudogene 11)
- ARIH2 (ariadne RBR E3 ubiquitin protein ligase 2)
- AASDHPPT (aminoadipate-semialdehyde dehydrogenase-phosphopantetheinyl transferase)
- TRAPPC6A (trafficking protein particle complex subunit 6A)
- IARS2 (isoleucyl-tRNA synthetase 2, mitochondrial)
- FKBP4 (FKBP prolyl isomerase 4)
- IL1R1 (interleukin 1 receptor type 1)
- QKI (QKI, KH domain containing RNA binding)
- CPOX (coproporphyrinogen oxidase)
- NR2E3 (nuclear receptor subfamily 2 group E member 3)
- ALDH7A1 (aldehyde dehydrogenase 7 family member A1)
- CLCNKB (chloride voltage-gated channel Kb)
- CLEC5A (C-type lectin domain containing 5A)
- CPNE6 (copine 6)
- ACRV1 (acrosomal vesicle protein 1)
- MGRN1 (mahogunin ring finger 1)
- DRAP1 (DR1 associated protein 1)
- IKBKB (inhibitor of nuclear factor kappa B kinase subunit beta)
- FBXO5 (F-box protein 5)
- ALDH6A1 (aldehyde dehydrogenase 6 family member A1)
- MTCL1 (microtubule crosslinking factor 1)
- BEX4 (brain expressed X-linked 4)
- DBP (D-box binding PAR bZIP transcription factor)
- LMX1B (LIM homeobox transcription factor 1 beta)
- PPP2R5B (protein phosphatase 2 regulatory subunit B'beta)
- PATJ (PATJ crumbs cell polarity complex component)
- CPA2 (carboxypeptidase A2)
- DTX2 (deltex E3 ubiquitin ligase 2)
- LBR (lamin B receptor)
- TOR1A (torsin family 1 member A)
- LHFPL6 (LHFPL tetraspan subfamily member 6)
- BCAR3 (BCAR3 adaptor protein, NSP family member)
- RADX (RPA1 related single stranded DNA binding protein, X-linked)
- CACNG1 (calcium voltage-gated channel auxiliary subunit gamma 1)
- CD80 (CD80 molecule)
- SRCAP (Snf2 related CREBBP activator protein)
- LRRC41 (leucine rich repeat containing 41)
- CAPNS1 (calpain small subunit 1)
- FTSJ1 (FtsJ RNA 2'-O-methyltransferase 1)
- PRMT8 (protein arginine methyltransferase 8)
- PIN1P1 (peptidylprolyl cis/trans isomerase, NIMA-interacting 1 pseudogene 1)
- AFF1 (ALF transcription elongation factor 1)
- CYP51A1 (cytochrome P450 family 51 subfamily A member 1)
- ECEL1 (endothelin converting enzyme like 1)
- PARD3 (par-3 family cell polarity regulator)
- COCH (cochlin)
- OPTN (optineurin)
- ERG28 (ergosterol biosynthesis 28 homolog)
- COX7C (cytochrome c oxidase subunit 7C)
- CDK16 (cyclin dependent kinase 16)
- CDK10 (cyclin dependent kinase 10)
- ARL6IP4 (ARF like GTPase 6 interacting protein 4)
- CCDC30 (coiled-coil domain containing 30)
- OGDH (oxoglutarate dehydrogenase)
- CYP4A11 (cytochrome P450 family 4 subfamily A member 11)
- CACNG2 (calcium voltage-gated channel auxiliary subunit gamma 2)
- TAX1BP1 (Tax1 binding protein 1)
- AKTIP (AKT interacting protein)
- GAR1 (GAR1 ribonucleoprotein)
- BCL7A (BAF chromatin remodeling complex subunit BCL7A)
- EPB41L1 (erythrocyte membrane protein band 4.1 like 1)
- KIR2DS5 (killer cell immunoglobulin like receptor, two Ig domains and short cytoplasmic tail 5)
- DICER1 (dicer 1, ribonuclease III)
- COPS8 (COP9 signalosome subunit 8)
- WIPF2 (WAS/WASL interacting protein family member 2)
- MIF (macrophage migration inhibitory factor)
- ATP6V1D (ATPase H+ transporting V1 subunit D)
- PVR (PVR cell adhesion molecule)
- PSMB10 (proteasome 20S subunit beta 10)
- ATP2A3 (ATPase sarcoplasmic/endoplasmic reticulum Ca2+ transporting 3)
- ITPR1 (inositol 1,4,5-trisphosphate receptor type 1)
- CCNC (cyclin C)
- BECN1 (beclin 1)
- GNAT1 (G protein subunit alpha transducin 1)
- NUBP2 (NUBP iron-sulfur cluster assembly factor 2, cytosolic)
- IQGAP1 (IQ motif containing GTPase activating protein 1)
- GINS3 (GINS complex subunit 3)
- CD164 (CD164 molecule)
- CDC14B (cell division cycle 14B)
- FGF18 (fibroblast growth factor 18)
